Organism: Homo sapiens
Source: Enrichr library LINCS L1000 Chem Pert
Set type: genes differentially expressed after treatment with a drug or compound
Resource: https://clue.io/

Up-regulated or higher (21):
- ACAN (aggrecan)
- ADRA2A (adrenoceptor alpha 2A)
- AGK (acylglycerol kinase)
- ALDH18A1 (aldehyde dehydrogenase 18 family member A1)
- CCNA2 (cyclin A2)
- CD53 (CD53 molecule)
- CD55 (CD55 molecule (Cromer blood group))
- CRYZ (crystallin zeta)
- HECA (HECA ribonucleoprotein granule regulator)
- ITGB5 (integrin subunit beta 5)
- ITGB6 (integrin subunit beta 6)
- KCNK5 (potassium two pore domain channel subfamily K member 5)
- LINC00574 (long independently transcribed non-coding RNA 574)
- LSM14A (LSM14A mRNA processing body assembly factor)
- NFIB (nuclear factor I B)
- QKI (QKI, KH domain containing RNA binding)
- RNF19A (ring finger protein 19A, RBR E3 ubiquitin protein ligase)
- RPA1 (replication protein A1)
- SORBS3 (sorbin and SH3 domain containing 3)
- TCEA2 (transcription elongation factor A2)
- TCP11L1 (t-complex 11 like 1)

Down-regulated or lower (81):
ABI2 ACTR5 ADCY1 ADGRE3 AKAP13 AKR1C1 ALOX12B AMH ANKHD1 ARID4B ARL1 ARMC8 ASB1 ASNS ATP6V0A4 ATP6V1D BCL6 BZW1 C2CD2 CCL5 CDC16 CDH10 CDK10 CDKL3 CDKL5
CEP57 CFLAR CHIC2 CIAO3 CLCNKB CNOT4 COL5A1 DAXX DBN1 DDOST DDX5 DEFB1 DNAI2 DNAJC9 EED FOLH1 GABRG2 GK GPX7 GRK3 GUCA2B GUCY1A2 H2AC8 HNRNPC IREB2
KDELR2 KIFBP KLK10 LAGE3 LDAH LPGAT1 MYL9 NCK2 NPEPL1 NPHS1 NUDT7 OXCT1 PDE4DIP PKLR PLSCR2 PLXNA1 PSME2 PTPRC REEP4 RNF128 RPA1 RPL18 RREB1 RRP8 SLC3A2
SNCA STAT5B TENT4A TIMM17B TRAM2 ZC2HC1C

Gene set: CPC001 VCAP 24H-pi 828-10.0
